NR3C1 knockdown 96h PC3
Homo sapiens, Enrichr library L1000 Kinase and GPCR Perturbations

Set type: genes differentially expressed after knockdown, knockout, mutation or overexpression of the named gene
Resource: https://clue.io/

Up-regulated or higher (300):
CEP164, PHLDB1, GPR31, GRN, NXPH3, ULBP1, EXOSC1, SCAND2P, TCF20, PCDHGA1, FOXJ2, MGRN1, WRNIP1, RPS16, RHEB, HTR7P1, MMP24, NOX3, ZSCAN5A, NPIPB3, BNIP2, TEX41, SYT12, SNTG2, SPIN2A,
WDTC1, ARHGAP1, KCTD17, AGAP2, TAS2R14, RBPJL, NEU2, LRIT1, RBMY2FP, ASF1A, KCNMB3, AAR2, MAGEB4, SAA3P, TRPC3, DYRK3, DOCK9, BAZ2A, NOCT, USP9X, MSC, LYPLA2P1, VPS50, IFNA4, SIGLEC6,
BAZ2B, SLC35A2, PCDHA10, MINK1, SCN10A, KRT35, KCNJ14, LOC92249, KCNJ5, GUCA1A, RPS3A, SMO, ZNF335, NOP14-AS1, TRPC4AP, LPCAT1, SLC19A4P, CCNJL, PPP4R4, ING4, PDGFB, MGAT5, ASMTL-AS1, CHRNB4, LOC100506571,
RARB, TNNI2, CTAGE1, TEX13A, PROP1, SERPINI2, CDKN1A, SLC5A7, GRIK4, POLR3B, GRTP1, CNGA1, DOP1A, TPT1, L3MBTL1, OPRM1, SNX6, UBC, SPINT1, IL5RA, SLC35H1, TRO, ST8SIA3, SMG6, EAPP,
OR2B2, KIAA1654, FCN2, DAGLA, RAD21L1, PPIL2, SLC6A2, LOC100129648, POM121L2, COLQ, KRTAP4-7, ALKBH4, CST8, EPB41L4A-DT, MVP, MC5R, SCAMP3, LY6G6E, IL3, GCK, MAGEC2, ETV3, LINC00474, ZC4H2, ATG13,
UNC5C, ESRRB, GSTCD, ENOX2, ANKH, SIRT6, LILRP2, RIMS2, VPS28, PEX11A, JPH2, ARHGEF15, MAS1, SPAM1, SPICE1, PDE7B, NPAS2, HCG4B, WDR48, CHRNE, AMBRA1, TRGV5, GNAT2, EDA, BTNL2,
CFAP74, IL23A, SLC38A7, TP53AIP1, TNR, DPYSL4, ZNF749, HRH4, ASCL3, KCNK12, RPL12, CTRL, CTAGE9, GPATCH3, GPRC5D, SQSTM1, GPR75, TRIM52, GTPBP1, ZNF688, OAS1, NXF2, AVPR1A, MUSK, GEMIN8,
RPL7, CSF2, TSSK1B, DDIT4, ANKLE2, DECR1, SLC18A1, LINC01587, CIAO3, GALNT8, TMSB10, TXNL4B, CLTB, BPNT1, LCOR, MAGEB3, MYO3A, RBMXL2, CARD14, LPCAT3, HOXA2, LOC100130331, CPA4, TBX5, PMFBP1,
H2AC15, ERN1, ZNF223, IRF2BP1, CDX4, SP110, RAD52, TAS2R4, NEUROD2, CCKAR, CLCN4, SYNRG, ZC3H7B, CCR4, TGM2, CASP2, NBR2, SPP1, OPN1SW, PRDM11, ZNF639, EPB41L4A, OR7A17, PCDHGA11, RPS2P45,
SPATA6L, TP63, LGI2, HYDIN, TBX2, MSR1, FAM215A, DRD2, HK1, NDST1, RRH, PAX3, PCDHA6, TNFSF18, DIAPH2-AS1, LOC729164, TBX4, MPIG6B, ROBO4, POU3F3, OR2J3, CYP2A7P1, DNAH2, ERICH1, CRYBB3,
BLCAP, SLC52A1, PPCDC, MAGEC3, PCDH12, TBC1D2B, RPS27A, MSRB1, ZNF446, OR5I1, NPVF, LOC100093698, GPR157, PLSCR2, KLHL35, ZFP37, LINC02249, CCDC30, HTR4, PLA2R1, OR2W1, GPNMB, LHX3, TRHR, COQ8B,
LYPLA2, DYRK1B, FOLR2, LOC100287483, PDE4C, ARSD, LZTS1, CBLB, ASB4, WNT6, ZSWIM1, LRRC3, PCDHA2, RGSL1, EPHA3, CBFA2T2, GPR85, HCN4, GNAT1, RUNX1, GAS8-AS1, RFX1, SLC6A7, CNOT6, SPTBN5

Down-regulated or lower (300):
CDC45, ADRA1A, ZNF682, TAF4, EML3, YIF1B, RPL29, PPIA, SUGP2, GNGT1, GRIA3, FUZ, NCAPH, ADI1, ECD, ATP6V0A2, USP8, INPP4A, RPSA, KLHDC10, CCNB1, CHAF1A, ATG4B, CDY1, SRPK3,
CHRD, RPS19, ZNF257, STAG1, NRXN3, SNAPC3, MYC, KALRN, KCNV1, TADA2A, WNT8B, ZBTB33, AMELX, RUFY3, SUPT3H, APC, MTSS2, ROCK2, ARMC8, SLC4A10, USP27X, COQ8A, NIN, NR2C1, CEP83,
RAD54L, PTK2B, LIPC, RPS7, PIN1, SLC39A1, NOL6, UBE3C, DGKE, PKD2L2, GJA9, RIF1, TROAP, CUL3, FDPS, ATAD5, ATXN2L, ADRB1, XIST, FANCG, MLST8, L2HGDH, FZD5, RPS4Y1, MRPS2,
TMOD2, KIF20A, SLC19A1, DNMT1, KIF2C, EZH2, LOC399491, PPARG, ZNF41, GABRG2, ELOA2, PURA, FYCO1, TRAM2, NUP85, GEMIN4, PDS5A, SLC22A13, PIDD1, NPAS3, RPS4X, PPARA, ADAM22, THOP1, SCAPER,
PSIP1, MSH3, WDR55, ZNF407, MC3R, STUB1, PHF3, TRIM23, ACOX3, SPR, CABP1, SNCB, SMC2, RPIA, CEP57, DDX46, RBM34, MAP3K4, C12orf43, NT5DC2, FGF18, SKIC3, CNGB1, VRK1, PMCH,
GTSE1, PURG, FANCA, HS3ST3B1, IFNA10, UTY, TTK, TMEM209, RFC2, MPHOSPH9, MTREX, ITGAE, DENND2A, FBXO22, KRT36, SCCPDH, CCHCR1, ABI2, ERCC3, EXOC7, EPB41L4B, R3HDM1, INVS, KLK15, SCN7A,
IARS2, CIAO1, TIMM9, RPS12, SUV39H1, WAC, ANKRD34C, ACTR2, NEK4, SLC22A11, MNMIP1, FASTKD5, TNP2, GEMIN2, CENPM, SOX14, AKAP5, TUBGCP2, BRSK2, HDAC6, PART1, NMUR1, SMC4, ZNF318, RAD23B,
GIN1, DHFR, ACAT2, KIF15, IHH, MCM3, SMYD3, TAF5, EEF1G, UCHL5, MTPAP, DMAC2L, PEX10, MST1L, HNRNPA3P1, POLR2I, HTATSF1, ZNF343, ANKMY1, CDK8, CCNB2, MRPS16, CRYGC, SLC5A2, LHX5,
FRMPD4, SLC22A6, TRPV5, IRS4, NLGN3, MYBBP1A, TGFB1, RRP1B, ITGB1BP2, FBXL8, KIF24, PRKAA2, TCOF1, SLC66A3, SLCO1A2, ANP32CP, SULT1C2, BCAS4, HAT1, ERCC1, RFXAP, KLHL22, SMC3, SGSM2, SLC34A1,
UQCC1, OR7E87P, BAG3, INCENP, CCNF, VPS45, TNFRSF10B, RREB1, PRR3, POLE, DEPDC1, FANCI, MRPS14, TSPY1, ENOPH1, UTP18, CEP63, ITGB3BP, RIPPLY3, SHMT1, OR10C1, MGC2889, PRIM1, DONSON, PARP2,
SDHB, BUB1, LAP3, CROCCP3, TIMELESS, VHL, KPNA2, HJURP, URB2, DAG1, PHF24, MLEC, N4BP2L1, CENPA, GID4, SEPHS1, MIR622, PFDN1, TRPC5, PPP1R12B, RFC1, MBD5, TSPAN4, SPAG5, NMI,
PBOV1, NKX2-5, MRPS31, CSNK1G1, GPR135, CYB561D2, CDK3, AMDHD2, EED, PDE6C, TBC1D10B, NCKIPSD, PCDHB8, FLJ13224, JPH3, PHKB, TIMM10, CDC25C, CGRRF1, CASR, FDFT1, RAC3, PCNA, MBOAT7, BMP8A
